Organism: Homo sapiens
Source: Enrichr library RNAseq Automatic GEO Signatures Human
Set type: genes differentially expressed between conditions of a GEO RNA-seq study

Up-regulated or higher (250):
CTSD, PKD1P1, OPLAH, EP300, POLR2A, EFEMP2, H1-10, NOTCH1, S100A6, MAPK15, GPC1, SOX17, CREBBP, NCLN, GTF2IRD1, WNT7A, FGFR1, MKI67, IGFBP5, PTPRS, SACK1H, AEBP1, LRP5, RHBDF1, SKI,
PTK7, LARGE2, TLE5, IER2, EEF2, PTOV1, F8A3, COL12A1, LLGL2, NOTCH2, TMEM132A, RP4-539M6.19, ZNF703, MYO9B, PPP1R9B, HCFC1, RNPEPL1, LRP1, PKD1, POTEI, FAM157A, B4GALNT4, IL17RD, NHSL3, PTPRJ,
TUBA1B, SIPA1L3, SMO, RP11-958N24.1, ZNF358, PLEC, MYC, TGFB1, FLNB, TRIO, IRF2BPL, ZBED3, VARS1, PCDHGA4, SPTAN1, LGR4, ITGB4, BMP8A, RABL6, MAGED2, NDST1, NUP210, RAP1GAP, RHOB, CENPB,
TNRC18, FN1, CTC-432M15.3, COL6A2, COL2A1, BOC, NUMA1, GPSM1, ZMIZ1, RAB11FIP3, CCNI, NBPF19, EIF4G1, CSNK1G2, DLGAP4, GDF1, NR2F6, SPRY2, MTCL2, UBC, ACTG1, PLXND1, PLXNA1, PXN, SOX4,
FBXL19, CCN2, CDC42BPB, LSR, FAM89B, EGR1, TLE1, MLXIP, NOTCH3, SLC25A23, MEX3D, PI4KA, VAT1, COL18A1, EPPK1, NUCB1, TMEM259, LAMB1, ARAP3, AGRN, MFGE8, IGFBP3, PKD1P6, ACTB, SDF4,
POTEF, SNRNP200, EHD1, MGAT4B, CIC, P4HB, IRF2BP2, MARK2, FASN, HNRNPAB, NIBAN2, RBM15B, SPINT1, SELENON, GOLGA3, JUND, ITGA3, MLXIPL, FGFRL1, ADGRG1, MYBL2, ATN1, BZW1P2, TMEM94, COL9A2,
MRC2, ZNF512B, STIM1, HAPLN3, OBSCN, PCNX3, FAT1, TSPOAP1, DAG1, FTH1, H3-3B, ZFP36L1, RBMS2, TRIM28, ATP9A, POMK, MYH14, ZC3H7B, MARCKS, CELSR2, LARP1, PRRC2A, ATF4, DLX2, PMEPA1,
LRIG3, SH3BP2, RP11-206L10.2, NLGN2, ABCA2, SON, COL9A3, PTPRF, ITPR3, COL1A1, FBRSL1, LAMA5, LAMB3, RPS18, VEGFB, HTT, GANAB, PPP1R14B, ARID1A, TMEM238, SCARB1, HSPG2, KIRREL1, DCHS1, SBF1,
ARRDC3, SRRM2, MAZ, RPSAP52, MYH9, PRR36, ADGRL1, FSTL1, FBN2, HS6ST1, YY1, FBN3, LRATD2, SPRY1, NCOR2, UNK, CLSTN3, RECQL4, GNA11, ZIC2, PGAM5, DHCR24, PAM, TOM1L2, WDR90,
DUSP6, FLNA, TMX4, IRAK1, ECE1, DEAF1, KHSRP, SAPCD2, SEZ6L2, FOS, PRRC2B, SCAP, MTSS2, KMT2D, NDUFC2-KCTD14, HNRNPUL2-BSCL2, PLEKHG2, CNOT12, PLK2, ADNP2, CCN1, SPTBN2, TMEFF1, BLTP2, KIF1A

Down-regulated or lower (250):
NRXN2, RBM39, RPL5, MYO1G, NR4A3, CD74, ADAM19, TMA7, PARP9, HSBP1, CHCHD1, MT-CO3, SULT1C2, RP11-288H12.3, RPS27A, HLA-DRB3, WASH5P, YWHAE, RPS23, SAT1, SERPINB9, GPR132, AC024560.3, BTG2, EIF4A2,
CCR7, IVNS1ABP, ATP5MJ, NDUFA6, SAMD9L, MTRNR2L12, OAS1, SRGN, DDX5, P2RY10, GPR183, ERH, NDUFA12, DYNLL1, JRK, HLA-A, CLK3, PMEL, SAMSN1, IL10RA, IDO1, MT-CO1, LSP1, NSA2, DNAJC19,
RGS1, ZNF644, RPL9P8, PRDX1, SIGLEC1, IFI16, IFIT2, HNRNPA3, MT-ND4L, AC011043.1, ZNF107, AC009022.1, RBBP7, EPSTI1, CCDC59, HNRNPH3, HMGN5, PNISR, DAPP1, RPL24, MAGOH, LUC7L3, DNAJB11, TXLNGY, FGF23,
SUMO2, TNFAIP3, BIRC3, HLA-DQB1, TAP1, ZNF141, ARPC5, GGPS1, SRSF3, FKBP3, EPB41L2, NPM1, CRLF2, HLA-DRA, OAS2, AP2S1, SSBP1, CDKN3, PDP2, NIFK, HLA-DPA1, TTC14, MX1, CCL5, PARP14,
TRAF1, RPL35, DDIT4, COX7A2, FXR1, RPS20, SYNPO2, RPL37A, MTCO1P12, ATP5PB, MTATP6P1, AP1S2, NAPEPLD, CKS2, OLFM1, FGFR1OP2, CXCL11, PNN, PSME2, FKBP1A, TRIM22, ALPG, CCL19, EIF3J, SLC6A12,
PSMA6, MMP17, NEDD8, ZBTB32, OAS3, DDX55, PSMA4, CD80, NAP1L4, TGFA, FSCN1, MTND2P28, HLA-B, EBI3, ASS1, NRG4, SPCS2, NUB1, RAPGEF3, NPIPB5, COX6A1, CIITA, NDUFS5, AC097374.2, SENP5,
SSB, ZNF780A, SLAMF7, DPY30, RSRP1, RPL38, FBXO22, HLA-DRB1, NASP, NDUFB8, ISG20, APOBEC3G, CXCL10, HLA-DPB1, RPL13A, HMGN1, ZBED11, MT-ND1, SRSF5, MT-ND2, RPL35A, TAP2, IFNL3, ISG15, NHLRC2,
UQCRB, PGR, KHDC4, RP11-641D5.1, MT-ATP6, EIF2S2, IL7R, CALM2, DHRS3, SDCBP, THBS1, CKB, AC004057.1, CD40, COX4I1, PNRC2, IRF8, SRP9, HMGB1, IFNL2, CD86, HSPA1A, NLRC5, RPL41, CHIC1,
HMGN3, IFNL1, XXBAC-B562F10.11, TBCA, DEPTOR, TXN, DUSP5, MSANTD3-TMEFF1, H3-3A, EIF3CL, LY75-CD302, LYZ, HLA-DQA2, HNRNPA2B1, RPL7, DYNLT1, HNRNPH1, AFF3, ATG12, LY75, UBA52, BCL2A1, RBBP8, B2M, SNRPG,
LAMP3, KCNJ5, UBE2V2, MT-ND6, MT-ND4, FUS, HLA-DOB, XXBAC-BPG246D15.9, ATP5IF1, ATP5MK, HIGD1A, IFIH1, MT-ATP8, CLK4, INO80E, ZRANB2, FLT3, TAF1D, ROMO1, SERF2, CCL22, CLK1, CYTIP, CXCL9, CCND1

Gene list: Ishikawa H3B-5942 Standard Care GSE115608 5
Study: GSE115608
